Organism: Homo sapiens
Source: CM4AI KOLF21J CRISPRi Gene Perturbation Atlas, Harmonizome

Up-regulated genes (240):
ALPK2 RAB43 KCNK2 TXLNB OR52E5 MYH13 NR2F2 ATOH7 PRSS55 C11orf86 B3GAT2 ZNG1B PTK6 ACKR2 ZNF662 PRTG TMEM270 OR5A1 NYX HOXB1 MIA UGT1A8 HLTF LRTM3 CLEC14A
NAT16 PIK3R6 ALG10B NPIPA5 TLE1 PSME1 CTAG2 SHOX2 DLL4 FAM187B CHRM4 H2AC20 HSD17B13 MAJIN SH3BP1 PLXNA2 SP110 AKR7A3 CTSS HDAC2 CCDC87 SIRPB2 TUBA4B TPPP3 LRRC63
NEU4 SLITRK1 CYP2E1 TICRR FYB1 TNFRSF19 BUD13 GSTP1 PNLIPRP1 OPRM1 USP51 KCNK9 UCKL1 AASDHPPT TAS2R38 GPR151 SCGB3A1 TTC38 ZC3H11B PFN4 ABI2 RASL11A CD79A BTK RNF41
CATSPER3 AVPR1B FCER2 GOLGA7B PGA5 HLA-DQA1 ARL13A TRPM1 TIMM17A HGF VDR TBC1D28 ITGA10 RSPH10B PLK4 RFC1 AMN LPGAT1 ASIC3 STX11 USH1G GUCY2D DTX3L VSTM2A CATIP
CCDC154 PCDHA2 PCDHB2 MUC5B PAGE4 LYPD5 KLF4 GJA10 KLHL33 SEC14L3 OR2AT4 VTN SMYD2 FANCG PDCD1LG2 CTAGE15 MYL12A MTRFR FGD2 CTSF ERICH6B FAM237A MINAR2 IFT140 ASDURF
SAMD11 AGR3 PIH1D2 ACY3 SST HTR3E LST1 SSTR4 LYSMD2 CABP5 PADI1 NBPF8 ANKRD9 EMC9 CDH15 LRRC61 SLC26A1 C1QTNF2 MS4A13 FAR1 ASB15 LRRC14B TBX4 UBA7 TTC36
TRAPPC12 IRX1 FATE1 GCNT3 TMPRSS4 SLC36A2 SLC25A41 SHISAL2A GPR83 P2RX3 PPM1H PRKCQ KLHDC8A CXorf49C KCNE1 TFAM FDXACB1 CD226 NUDT17 APOL4 MAL KCNS1 AANAT KBTBD2 SCNN1G
FAM169A NEIL1 LOC112694756 C22orf42 SLC36A3 SOX14 WDR87 PICALM CDKL1 CSNK2A2IP CARD10 DOK5 UPK3B RTRAF C8orf74 POTEF PROX2 DNASE2B MYOT ADH1A ZC3H6 SOSTDC1 KTN1 NEUROG3 MRPL41
C1orf202 ADAMTSL5 RSAD2 LPAR2 METTL5 MS4A6E GLRX3 PTCD1 DAND5 HBG2 IDO1 INSRR BHLHA9 MAPK11 ZMAT4 OR10A3 RNF222 EVPL FOXS1 GPR35 PRSS22 TAX1BP1 NUDT15 CD93 IL6
RNF141 NRG2 H6PD H3-5 GML MPZL2 SLFN12L PATE1 KISS1 TMEM97 PENK CIMIP7 KCNN3 CHRM1 UGT2B7

Silenced gene: PTGIS
